Organism: Homo sapiens
Source: Harmonizome dataset KnockTF Gene Expression Profiles with Transcription Factor Perturbations
Set type: transcription factor perturbation
Association: gene-transcription factor associations by differential expression of gene following perturbation of trasncription factor
Measurement: gene expression by microarray or RNA-seq

Increased expression (100):
- ALDH1L2 (aldehyde dehydrogenase 1 family member L2)
- B3GALT2 (beta-1,3-galactosyltransferase 2)
- ACTA2 (actin alpha 2, smooth muscle)
- ITGB3 (integrin subunit beta 3)
- PSAT1 (phosphoserine aminotransferase 1)
- H2BC15 (H2B clustered histone 15)
- RTL3 (retrotransposon Gag like 3)
- EDN1 (endothelin 1)
- S1PR1 (sphingosine-1-phosphate receptor 1)
- TRIM58 (tripartite motif containing 58)
- SHLD2 (shieldin complex subunit 2)
- SLC24A3 (solute carrier family 24 member 3)
- SRPX2 (sushi repeat containing protein X-linked 2)
- SLC7A11 (solute carrier family 7 member 11)
- NTN4 (netrin 4)
- MMP1 (matrix metallopeptidase 1)
- KLHDC3 (kelch domain containing 3)
- PRMT6 (protein arginine methyltransferase 6)
- NPPB (natriuretic peptide B)
- SERTAD4 (SERTA domain containing 4)
- GBP1 (guanylate binding protein 1)
- PSG2 (pregnancy specific beta-1-glycoprotein 2)
- ARHGEF9 (Cdc42 guanine nucleotide exchange factor 9)
- COL4A1 (collagen type IV alpha 1 chain)
- BICD2 (BICD cargo adaptor 2)
- CDK14 (cyclin dependent kinase 14)
- DENND2A (DENN domain containing 2A)
- HABP4 (hyaluronan binding protein 4)
- COL1A2 (collagen type I alpha 2 chain)
- TMEM45A (transmembrane protein 45A)
- TNFAIP6 (TNF alpha induced protein 6)
- EPHA5 (EPH receptor A5)
- COL3A1 (collagen type III alpha 1 chain)
- IGFBP7 (insulin like growth factor binding protein 7)
- HAS2 (hyaluronan synthase 2)
- STK32B (serine/threonine kinase 32B)
- LOC152225
- PPP1R3B (protein phosphatase 1 regulatory subunit 3B)
- TPM4 (tropomyosin 4)
- ATXN1L (ataxin 1 like)
- COL15A1 (collagen type XV alpha 1 chain)
- SYNPO2 (synaptopodin 2)
- FAP (fibroblast activation protein alpha)
- MED11 (mediator complex subunit 11)
- ZNF367 (zinc finger protein 367)
- IL6R (interleukin 6 receptor)
- CASP7 (caspase 7)
- INHBA (inhibin subunit beta A)
- MAMDC2 (MAM domain containing 2)
- OGFR (opioid growth factor receptor)
- ASNS (asparagine synthetase (glutamine-hydrolyzing))
- TPCN1 (two pore segment channel 1)
- MYOCD (myocardin)
- NLRP10 (NLR family pyrin domain containing 10)
- NOLC1 (nucleolar and coiled-body phosphoprotein 1)
- TBC1D9 (TBC1 domain family member 9)
- IRS1 (insulin receptor substrate 1)
- CCDC190 (coiled-coil domain containing 190)
- GCNT4 (glucosaminyl (N-acetyl) transferase 4)
- LPP (LIM domain containing preferred translocation partner in lipoma)
- PALM2AKAP2 (PALM2 and AKAP2 fusion)
- SKP2 (S-phase kinase associated protein 2)
- CD22 (CD22 molecule)
- ABCC2 (ATP binding cassette subfamily C member 2)
- PDE7B (phosphodiesterase 7B)
- PDE5A (phosphodiesterase 5A)
- LNP1 (leukemia NUP98 fusion partner 1)
- ALOX5AP (arachidonate 5-lipoxygenase activating protein)
- JPH2 (junctophilin 2)
- CLSTN2 (calsyntenin 2)
- PLCB4 (phospholipase C beta 4)
- PDCD1LG2 (programmed cell death 1 ligand 2)
- ANGPTL2 (angiopoietin like 2)
- ACTG2 (actin gamma 2, smooth muscle)
- FOXP4 (forkhead box P4)
- CD274 (CD274 molecule)
- CGNL1 (cingulin like 1)
- NEGR1 (neuronal growth regulator 1)
- COL5A1 (collagen type V alpha 1 chain)
- ECM2 (extracellular matrix protein 2)
- TNFSF15 (TNF superfamily member 15)
- SAT1 (spermidine/spermine N1-acetyltransferase 1)
- RGS19 (regulator of G protein signaling 19)
- INPP5A (inositol polyphosphate-5-phosphatase A)
- CDK6 (cyclin dependent kinase 6)
- RHOBTB1 (Rho related BTB domain containing 1)
- SSX1 (SSX family member 1)
- CSNK1G1 (casein kinase 1 gamma 1)
- ZC3H6 (zinc finger CCCH-type containing 6)
- ARHGAP31 (Rho GTPase activating protein 31)
- ANKRD11 (ankyrin repeat domain 11)
- GNAO1 (G protein subunit alpha o1)
- KCNH1 (potassium voltage-gated channel subfamily H member 1)
- IL1R1 (interleukin 1 receptor type 1)
- PIP5K1A (phosphatidylinositol-4-phosphate 5-kinase type 1 alpha)
- MTSS2 (MTSS I-BAR domain containing 2)
- BNC2 (basonuclin zinc finger protein 2)
- MKNK2 (MAPK interacting serine/threonine kinase 2)
- RND3 (Rho family GTPase 3)
- FAM32A (family with sequence similarity 32 member A)

Decreased expression (100):
SRSF11, KIF5C, SMAD9, ZFP36L2, DIPK1B, LOC728392, PHC2, SNAR-C1, PTPN22, PLK3, H1-0, CNDP2, CTSW, COPS4, DCDC2, ENPP4, C1D, IL11, GLT8D1, ELOVL7, CDC6, RGS17, POLR3G, H4C4, BAZ2B,
STEAP3, DLX2, EMSY, SLC25A40, REEP2, RARS2, LOXL3, SNAR-B1, EXPH5, LOC727896, LEF1, B3GNT1, RHBDL2, NUDT19, ZNF808, MATN3, SCN1B, NECTIN2, ATCAY, LRRC8B, DAAM1, SNAR-D, H4C6, FCHO2, STXBP4,
GFPT2, CNOT6, LRRC49, PSMA1, MVD, IFI30, ULBP2, SLC12A7, SNAR-G2, PRR11, SUCLA2, RRP1B, PIGU, VCAM1, H2BC6, TRUB1, SELENOT, H3C1, PTGES2, PYGL, DYNC2LI1, ARF1, TMEM65, SERTAD1, HECA,
PCDHB14, POLQ, FBXO36, ULBP3, MMP9, TSNAX-DISC1, TSPAN33, CPSF4, SLC17A5, KLF10, MVP, ABI2, LRRCC1, SLC6A17, XRCC4, DCAF11, FXN, TMEM181, ARL17A, SLC25A39, FIG4, ICA1L, CRMP1, PDXDC1, MYPN

Gene list: STAT3_01_334
STAT3 siRNA knock from liver cell line (KnockTF, DataSet_01_334)
Link: http://www.licpathway.net/KnockTF/search/search_sample_result.php?sample_id=DataSet_01_334
